Organism: Homo sapiens
Source: Harmonizome dataset Tahoe Therapeutics Tahoe 100M Perturbation Atlas
Set type: drug perturbation
Association: gene-drug perturbation associations by differential expression of gene following drug perturbation
Measurement: gene expression by RNA-seq

Increased expression (100):
PLOD2, AHNAK, HSP90AA1, MYH9, EXT1, CD44, ZNF841, ERBIN, PHLDB2, MT1X, HSPA8, PDLIM5, DCBLD2, PALM2AKAP2, DST, BZW1, HSP90AB1, EIF4G2, MICAL2, SMAD3, ACTG1, NEK7, BCAR3, PICALM, BASP1,
ENO1, SMURF2, NIBAN2, PARP14, FSTL1, CORO1C, DYNC1H1, LAMC1, COL12A1, VCL, KRT8, SH3RF1, SLC12A8, HNRNPU, ITGA3, PLSCR1, ACTN1, DDX5, TXNRD1, SACS, PRKDC, SFPQ, NPM1, EIF4A1, IL6ST,
FLNA, APP, HIVEP2, TPM3, PTGES3, STAT1, ETS1, NRIP1, COL3A1, PCBP2, UACA, MACF1, MAP4K4, HSPA1B, ITGB1, UBQLN1, COL7A1, SYNE2, HNRNPR, NCKAP1, ASPH, PPP6R3, VGLL3, IPO7, HSPD1,
HIF1A, CD59, HNRNPA1, THBS1, SLC4A7, DOCK5, PRRC2A, COL4A2, USP9X, SIPA1L1, MYL6, HLTF, PSMD2, FTH1, PARVA, EIF4B, MKI67, PLK2, FHL2, HEG1, YWHAZ, HLA-C, CKAP5, UBR4, RNF213

Decreased expression (100):
FTL NDRG1 IGFBP3 FN1 GAPDH HLA-B MT2A ABI3BP HSP90B1 NALF1 HSPA5 RPS6 VIM DLG1 TRIO PHACTR1 RPL35A TMSB10 UGCG PABPC1 ADM PTMA DTNA HLA-A PKM
RPS8 F3 B2M PDIA3 RPLP2 RPS13 CTSD TPM4 GOLGA4 GBE1 ZFP36L1 MMP12 YWHAB RPL37A WSB1 P4HB RPLP1 PFN1 SERPINE1 MARCKS IGFBP5 RPL11 DIAPH3 TPT1 HMGA1
AKAP12 PLIN2 RPS3 RPL12 RPS12 RPL31 CXCL8 MAP1LC3B MAP4 RPL37 SBF2 RAB7A MAP1B ADAMTS6 HMGB1 ENO2 TUBB RPS20 ERO1A RAI14 RPS16 CCDC80 RPS19 LOC112694756 RPL28
SLC2A3 LIMCH1 BTG1 SEMA5A RPS24 PTPRF S100A6 RPS14 PPDPF DIPK2A RPL35 STC2 RSF1 RPS21 VEGFA VDAC1 RPL23 POSTN SMC4 RPL19 RPS17 SQSTM1 TRAM1 S100A9 RPL7A

Set: ETC-206_J82
ETC-206 perturbation in J82 cell line (Tahoe Therapeutics)
